Organism: Homo sapiens
Source: Enrichr library LINCS L1000 Chem Pert
Set type: genes differentially expressed after treatment with a drug or compound
Resource: https://clue.io/

Up-regulated or higher (25):
ADH5, ANXA2P1, ANXA2P2, ATP2A3, ATXN2L, CARMIL1, CCND3, CEACAM21, CETN3, EPS8L2, ESRRB, HAVCR1, IGFBP1, IGHM, ITCH, KIF1C, LCN2, NVL, PDIA6, RAD50, RAD51C, TBC1D1, WASHC3, ZNF821, ZNF83

Down-regulated or lower (29):
- ALAD (aminolevulinate dehydratase)
- ANKRD27 (ankyrin repeat domain 27)
- ARHGDIB (Rho GDP dissociation inhibitor beta)
- ARMC8 (armadillo repeat containing 8)
- ATP8B4 (ATPase phospholipid transporting 8B4 (putative))
- BABAM2 (BRISC and BRCA1 A complex member 2)
- BAD (BCL2 associated agonist of cell death)
- BOP1 (BOP1 ribosomal biogenesis factor)
- CD47 (CD47 molecule)
- CDK6 (cyclin dependent kinase 6)
- CHIC2 (cysteine rich hydrophobic domain 2)
- CLDN9 (claudin 9)
- CNOT4 (CCR4-NOT transcription complex subunit 4)
- COA1 (cytochrome c oxidase assembly factor 1)
- COL4A6 (collagen type IV alpha 6 chain)
- CRISP3 (cysteine rich secretory protein 3)
- CRK (CRK proto-oncogene, adaptor protein)
- DAXX (death domain associated protein)
- ECHDC1 (ethylmalonyl-CoA decarboxylase 1)
- EGFR (epidermal growth factor receptor)
- GK (glycerol kinase)
- GNAO1 (G protein subunit alpha o1)
- HFE (homeostatic iron regulator)
- IREB2 (iron responsive element binding protein 2)
- JMJD6 (jumonji domain containing 6, arginine demethylase and lysine hydroxylase)
- MTERF3 (mitochondrial transcription termination factor 3)
- PSME2 (proteasome activator subunit 2)
- SH3BP5 (SH3 domain binding protein 5)
- STAT1 (signal transducer and activator of transcription 1)

Gene list: CPC002 PC3 6H-aminopurvalanol a-10.0
